BRD-K15600710_S1057_A549_24.0_h_10.0_um
Homo sapiens, Harmonizome dataset LINCS L1000 CMAP Signatures of Differentially Expressed Genes for Small Molecules

Set type: small molecule perturbation
Association: gene-small molecule associations by differential expression of gene following small molecule perturbation
Measurement: gene expression by L1000 assay

Increased expression (54):
- SPINK1 (serine peptidase inhibitor Kazal type 1)
- IFITM1 (interferon induced transmembrane protein 1)
- CCL20 (C-C motif chemokine ligand 20)
- C14orf132 (chromosome 14 open reading frame 132)
- EGFL6 (EGF like domain multiple 6)
- PRUNE2 (prune homolog 2 with BCH domain)
- SERPINA1 (serpin family A member 1)
- PLEKHM1 (pleckstrin homology and RUN domain containing M1)
- VAT1 (vesicle amine transport 1)
- PRSS2 (serine protease 2)
- GSN (gelsolin)
- AREG (amphiregulin)
- RELB (RELB proto-oncogene, NF-kB subunit)
- CXCL2 (C-X-C motif chemokine ligand 2)
- TSC22D3 (TSC22 domain family member 3)
- CADM1 (cell adhesion molecule 1)
- SLC16A1 (solute carrier family 16 member 1)
- SCD (stearoyl-CoA desaturase)
- 1060P11.3
- IFI44L (interferon induced protein 44 like)
- STC1 (stanniocalcin 1)
- RGCC (regulator of cell cycle)
- HK2 (hexokinase 2)
- LCN2 (lipocalin 2)
- IFITM3 (interferon induced transmembrane protein 3)
- ALDOC (aldolase, fructose-bisphosphate C)
- HLA-E (major histocompatibility complex, class I, E)
- FDFT1 (farnesyl-diphosphate farnesyltransferase 1)
- HERPUD1 (homocysteine inducible ER protein with ubiquitin like domain 1)
- CXCL3 (C-X-C motif chemokine ligand 3)
- SYNE3 (spectrin repeat containing nuclear envelope family member 3)
- LGALS3 (galectin 3)
- NUPR1 (nuclear protein 1, transcriptional regulator)
- IFI27 (interferon alpha inducible protein 27)
- FRY (FRY microtubule binding protein)
- CHI3L1 (chitinase 3 like 1)
- EPAS1 (endothelial PAS domain protein 1)
- VNN1 (vanin 1)
- SAT1 (spermidine/spermine N1-acetyltransferase 1)
- BIK (BCL2 interacting killer)
- PTGS2 (prostaglandin-endoperoxide synthase 2)
- SLC7A11 (solute carrier family 7 member 11)
- AMDHD2 (amidohydrolase domain containing 2)
- GAS6 (growth arrest specific 6)
- PDE4DIP (phosphodiesterase 4D interacting protein)
- OPTN (optineurin)
- SRPX (sushi repeat containing protein X-linked)
- CST3 (cystatin C)
- SFTPB (surfactant protein B)
- ASS1 (argininosuccinate synthase 1)
- COLEC12 (collectin subfamily member 12)
- SULT1A1 (sulfotransferase family 1A member 1)
- MSLN (mesothelin)
- IGL (immunoglobulin lambda locus)

Decreased expression (69):
ALDH1A1, ALDH1A3, AP2M1, BAG2, CCNA2, CDC20, CDCA8, CLU, COPS7A, CSE1L, CSRP2, DLGAP5, DTL, EBNA1BP2, ECT2, EIF5, EZH2, FBXO3, FEN1, GATM, GINS2, GTF2A2, HAT1, HES1, IMPA2,
ITGAE, ITGB3BP, KIF20A, KIF2C, KRT7, LBH, LIG1, LSM3, MAD2L1, MELK, MYCBP, NEK2, NETO2, PALLD, PCLAF, PCNA, PLK2, POLE2, POP4, POP5, PRKAR2B, PRPF4, PSMD2, PSPH, PXMP2,
RBP1, RFC4, RND3, RPA3, RRM2, SELENOW, SKIC8, SNRNP25, SNRPG, STMN1, TCIM, TMEM176B, TOP2A, TOX3, TRIAP1, TSPAN12, TXNDC9, WWTR1, ZNF586
